Gene list: CRCGN012_HEPG2_24H:G22
Species: Homo sapiens
Database: Harmonizome dataset Carcinogenome Chemical Perturbation Carcinogenicity Signatures
Description: endosulfan 5.0 um perturbation at 24 h in HEPG2 (Carcinogenome)
Set type: small molecule perturbation
Association: gene-small molecule perturbation associations by differential expression of gene following small molecule perturbation
Measurement: gene expression by L1000 assay

Increased expression (56):
PNKP, P4HTM, ABHD6, STK10, CARMIL1, ANO1, PRR15L, POLE2, PPARG, XPNPEP1, EPN2, GSTZ1, MPC2, MOK, DYRK3, SOCS2, NOSIP, VGLL4, CCDC85B, GTF2E2, PCNA, MAP7, GPER1, GBA3, TEX10,
ARID4A, TBXA2R, PLSCR3, HYI, EMID1, CDPF1, AXIN1, HEBP1, ACADS, SCAND1, EDC4, METRN, SPA17, PACSIN3, FHOD1, SLC6A3, PRSS3, TIMM17B, EDN1, IKBKE, LRFN4, SPEF1, CLBA1, ADRA2C, CYB561,
JADE2, TPPP, INF2, TMEM176A, STOML1, SIPA1L3

Decreased expression (77):
ZDHHC6, KDM3A, TRIB3, TM9SF3, PEG10, DNAJA3, NIT1, CCDC86, FGFR4, NT5DC2, GTPBP8, ADI1, GDF15, GNAS, G3BP1, TLE1, GOLT1B, HACD3, RAB4A, RPS6KA1, RFC2, BLMH, PRKCD, CLIC4, KIF2C,
TMED10, BEND5, BIRC2, MYL9, BPNT2, EXOC5, GPC3, ID2, ATP6V1D, MAPK13, CALM3, TENT4A, ZNF263, ERO1A, TMEM39B, KCTD20, TGFBR2, ANKRD44, SPOCK1, ZNF322, STIP1, ZW10, UGGT1, NFYA, LOC102724652,
HIPK3, TNFRSF10B, HLA-C, OSMR, PHKA1, B4GAT1, CREB1, CPVL, CSRNP2, TMEM255A, HLA-A, GLYR1, PCP4, ZNF557, VLDLR, ZNF7, SYT17, GABPA, SIX1, SLC35A5, CUL4B, ABHD17B, ZNF200, MEF2A, ATF7IP2,
SCYL2, XPO7
